Genes Down-Regulated In Ciliated Ependymal Cells Of zQ175DN Vs WT PMID32681824
Mus musculus, Enrichr library HDSigDB Mouse 2021

Study: PMID:32681824
Set type: gene signatures collected for Huntington's disease research
Resource: https://www.hdinhd.org/

Genes (178):
Adamts20, Agbl3, Ahdc1, Ak9, Alcam, Aldoa, Amotl2, Ankrd12, Ap3d1, Appl2, Arhgef26, Arhgef4, Arid1a, Arl13b, Armc2, Arvcf, Atp2b1, Atp6v0b, Atxn1, B3galt1, Baiap2, Bcar3, Bcas3, Bcl9, Cab39l,
Cabcoco1, Calm1, Camk2n1, Ccdc88c, Cep112, Cep164, Cep290, Cfap44, Cfap46, Chchd6, Chd4, Chd5, Chd8, Chn2, Cmss1, Crim1, Cst3, Ctdspl, Cttnbp2, Cux1, Dalrd3, Dcakd, Ddx5, Dnah6, Dnah9,
Dtnb, Dync1h1, Dync2h1, Dynll1, Eea1, Eif4g3, Eml6, Enpp5, Eri3, Erich3, Etnppl, Fam168a, Fau, Fbf1, Fhit, Foxo1, Gabrg3, Gmds, Gpatch8, Gpm6a, Gpr88, Gria3, Homer1, Hs2st1, Id4,
Ift56, Ift74, Igf1r, Igsf11, Itpr1, Jmjd1c, Kif17, Kif1b, Kif26b, Kif3a, Larp1, Lgi1, Lmntd1, Lrrc1, Lrrc45, Luzp1, Macf1, Magi1, Man1a2, Mapk4, Mib1, Mns1, Mpzl1, Mro, Mtx1,
Ndc1, Nek11, Nfix, Nipbl, Nrbp2, Nsd1, Nxn, Odad4, Oxct1, Oxr1, Pbxip1, Pcmtd2, Penk, Phka1, Pja2, Plp1, Plpp3, Ppp6r2, Prdx5, Prkcb, Prrt1, Ptprg, Rbck1, Rbm28, Rbms3,
Rccd1, Rgs9, Rnf213, Rnf32, Rora, Rpgr, Rtn4, Safb2, Sclt1, Setd5, Sik3, Slc22a17, Slc24a4, Slc38a1, Slc38a6, Slc4a8, Snx27, Son, Sox9, Spef2, Srgap2, Ssbp3, St6gal1, Stim2, Stk32a,
Strbp, Swt1, Tab2, Tax1bp1, Tenm4, Tgfbr2, Tmem164, Tmem245, Tnrc6c, Togaram2, Tom1l1, Tom1l2, Tprkb, Ttc17, Ttc8, Ttll3, Ttll8, Ttr, Txlng, Ubn2, Ubr5, Ubxn11, Vti1a, Wdr20, Wnk2,
Wwc1, Zc2hc1a, Zzz3
